Gene list: antimycin A-5053
Species: Homo sapiens
Database: Enrichr library Old CMAP
Set type: genes differentially expressed after treatment with a drug or compound
Resource: http://www.broadinstitute.org/cmap/

Up-regulated or higher (100):
AAK1 ABCB1 ACSBG2 ADAM23 AIM2 AKR1C2 ALDH3B2 ARHGEF40 ASPHD1 ATAT1 BRSK2 CCT8 CD1C CD209 CD53 CHST4 CLTB COL1A1 CSHL1 CTC1 DCLK2 DCTN1 DDIT4 DGKA DHX34
DIO2 DRD1 ELP6 EPS8L1 FAM234B FAM30A FFAR2 FLJ11292 FRMPD4 GAL GOLGA8A GVINP1 GYPB H2AC4 HIVEP3 HOXB6 HSPA6 IGKC IGKV3-20 IL17RB ITGB1 ITGB8 ITM2A ITPK1 ITPR3
KCNJ1 KCNJ5 KIT KITLG KRT83 KYNU LOC440895 MAB21L4 MDM2 MEP1B MFAP5 MMP11 MTCP1 MYT1 NCOA2 NIPAL2 NRP2 NTNG1 PCP4 PDPR PPARD PRDX2 PROX1 PRSS50 PTPRN2
RAD52 RBFOX2 RPL35A SCN1B SEMA4F SEMA6A SH2D3A SIDT2 SIGLEC8 SKIL SMYD2 SPTLC2 ST7L STAB1 SWAP70 TAOK2 TRANK1 TSPAN7 TTC38 USF2 VPS45 WHRN WT1 ZNF646 ZZEF1

Down-regulated or lower (100):
- ABHD18 (abhydrolase domain containing 18)
- AKR1B1 (aldo-keto reductase family 1 member B)
- ALKBH4 (alkB homolog 4, lysine demethylase)
- ANXA10 (annexin A10)
- APOLD1 (apolipoprotein L domain containing 1)
- ARL14 (ARF like GTPase 14)
- ARL15 (ARF like GTPase 15)
- ATAD5 (ATPase family AAA domain containing 5)
- BACH2 (BACH transcriptional regulator 2)
- BCAS3 (BCAS3 microtubule associated cell migration factor)
- BEX1 (brain expressed X-linked 1)
- BFSP1 (beaded filament structural protein 1)
- C9orf40 (chromosome 9 open reading frame 40)
- CALCOCO1 (calcium binding and coiled-coil domain 1)
- CAND2 (cullin associated and neddylation dissociated 2 (putative))
- CINP (cyclin dependent kinase 2 interacting protein)
- CIRSR (corepressor of RBPJ and splicing regulator)
- CLDN8 (claudin 8)
- CNTRL (centriolin)
- CPAP (centrosome assembly and centriole elongation protein)
- CSF1R (colony stimulating factor 1 receptor)
- CYP26B1 (cytochrome P450 family 26 subfamily B member 1)
- DENND5B (DENN domain containing 5B)
- DMTN (dematin actin binding protein)
- DNAJB14 (DnaJ heat shock protein family (Hsp40) member B14)
- DTWD1 (DTW motif tRNA-uridine aminocarboxypropyltransferase 1)
- ELOVL4 (ELOVL fatty acid elongase 4)
- ENTPD3 (ectonucleoside triphosphate diphosphohydrolase 3)
- ENTPD7 (ectonucleoside triphosphate diphosphohydrolase 7)
- ERN2 (endoplasmic reticulum to nucleus signaling 2)
- ETNK2 (ethanolamine kinase 2)
- ETS1 (ETS proto-oncogene 1, transcription factor)
- FAM120C (family with sequence similarity 120 member C)
- FAT4 (FAT atypical cadherin 4)
- FOXA1 (forkhead box A1)
- GLS2 (glutaminase 2)
- GPR3 (G protein-coupled receptor 3)
- GTF2A1 (general transcription factor IIA subunit 1)
- GUSBP3 (GUSB pseudogene 3)
- H2AC13 (H2A clustered histone 13)
- H4C3 (H4 clustered histone 3)
- HAUS6 (HAUS augmin like complex subunit 6)
- HDAC9 (histone deacetylase 9)
- HOOK1 (hook microtubule tethering protein 1)
- HOXA1 (homeobox A1)
- HOXB9 (homeobox B9)
- HSD17B14 (hydroxysteroid 17-beta dehydrogenase 14)
- IFT54 (intraflagellar transport 54)
- IL15RA (interleukin 15 receptor subunit alpha)
- ITPKC (inositol-trisphosphate 3-kinase C)
- KBTBD11 (kelch repeat and BTB domain containing 11)
- KPNA5 (karyopherin subunit alpha 5)
- LOC100288671
- LRFN3 (leucine rich repeat and fibronectin type III domain containing 3)
- MACO1 (macoilin 1)
- MANBA (mannosidase beta)
- MRM1 (mitochondrial rRNA methyltransferase 1)
- MYO1D (myosin ID)
- NINJ1 (ninjurin 1)
- NME5 (NME/NM23 family member 5)
- OR7E47P (olfactory receptor family 7 subfamily E member 47 pseudogene)
- PAFAH1B2 (platelet activating factor acetylhydrolase 1b catalytic subunit 2)
- PBLD (phenazine biosynthesis like protein domain containing)
- PCF11 (PCF11 cleavage and polyadenylation factor subunit)
- PCOLCE (procollagen C-endopeptidase enhancer)
- PLK2 (polo like kinase 2)
- PMEPA1 (prostate transmembrane protein, androgen induced 1)
- PPP1R10 (protein phosphatase 1 regulatory subunit 10)
- PPP4R3B (protein phosphatase 4 regulatory subunit 3B)
- PROSER1 (proline and serine rich 1)
- RANBP17 (RAN binding protein 17)
- RASA2 (RAS p21 protein activator 2)
- RHOBTB2 (Rho related BTB domain containing 2)
- RIBC2 (RIB43A domain with coiled-coils 2)
- ROBO3 (roundabout guidance receptor 3)
- RUNX3 (RUNX family transcription factor 3)
- SH3TC2 (SH3 domain and tetratricopeptide repeats 2)
- SLC18A2 (solute carrier family 18 member A2)
- SLC35F6 (solute carrier family 35 member F6)
- SLC35G2 (solute carrier family 35 member G2)
- SPATA2L (spermatogenesis associated 2 like)
- SPTLC3 (serine palmitoyltransferase long chain base subunit 3)
- TIMM50 (translocase of inner mitochondrial membrane 50)
- TMEM156 (transmembrane protein 156)
- TMEM8B (transmembrane protein 8B)
- TRMT1L (tRNA methyltransferase 1L)
- TRMU (tRNA mitochondrial 2-thiouridylase)
- TRPS1 (transcriptional repressor GATA binding 1)
- TTBK2 (tau tubulin kinase 2)
- TUBA3C (tubulin alpha 3c)
- UGT8 (UDP glycosyltransferase 8)
- VEZT (vezatin, adherens junctions transmembrane protein)
- VPS33A (VPS33A core subunit of CORVET and HOPS complexes)
- ZBTB6 (zinc finger and BTB domain containing 6)
- ZFP30 (ZFP30 zinc finger protein)
- ZMAT5 (zinc finger matrin-type 5)
- ZNF254 (zinc finger protein 254)
- ZNF324 (zinc finger protein 324)
- ZNF37BP (zinc finger protein 37B, pseudogene)
- ZNF623 (zinc finger protein 623)
